AURKB_knockdown_92_GSE27869
Homo sapiens, Enrichr library Kinase Perturbations from GEO

Study: GSE27869
Set type: genes differentially expressed after knockdown, knockout, mutation or overexpression of the named gene
Resource: http://www.ncbi.nlm.nih.gov/geo/

Up-regulated or higher (300):
AAK1, ABCG5, ABI2, ABLIM3, ABR, ADAMTS8, ADCY9, ADSL, AGK, AGO1, AKAP11, AKR1B1, AKT2, ALAS1, ALG14, AMDHD2, AMOT, ANAPC5, ANKRD42, ANXA11, ANXA2, AP3M1, ARHGEF1, ARPC5L, ATP5MG,
AVPR2, AZI2, BAALC, BAG4, BCAR3, BPNT2, BRD9, BTN3A2, C14orf119, C19orf12, C22orf31, C8orf76, CALU, CAPZA1, CASP1, CCDC43, CCNB3, CD248, CD59, CDC42EP4, CDYL, CENPP, CEP89, CHD1L, CHD2,
CHD6, CHMP1A, CHST10, CIAO2A, CLIC1, CNFN, CNOT4, COG3, COPS8, COQ8B, CPLX2, CRMP1, CRNN, CRYBA4, CXorf38, DBT, DCAF13, DCAF7, DCTN6, DDX23, DET1, DNTTIP1, DRAM1, ECE1, ECI1,
EEF1B2, EIF3J, ENO2, EOLA2-DT, EPS8L3, ERGIC2, ERH, ESYT2, FAM204A, FAM32A, FAM53C, FGD6, FGF11, FHIP1B, FHIP2A, FIG4, FLRT3, FXYD2, GABPB1, GDF9, GNG13, GNG7, GNPNAT1, GPR137, GPR27,
H4C5, HACE1, HAUS1, HAUS2, HDLBP, HERC3, HGF, HIVEP3, HS3ST5, HTRA1, HUS1, ICAM4, IDS, IGFBPL1, ILRUN, IQCK, IQSEC1, KCNK13, KCNN4, KCNS3, KIAA1328, KIF1A, KPNB1, KTI12, LARP4B,
LPAR5, LPIN1, LRRC3B, LSM10, MACF1, MAP3K7, MARCHF6, MASP2, MDH1B, MEAK7, MED17, MEMO1, METRNL, METTL16, MOB1B, MORC4, MPP1, MRPL10, MRPL48, MSL1, MTCH1, MTCH2, MTDH, MYC, MYLK,
MYO18B, N4BP2L2-IT2, NAA20, NBAS, NCOA4, NDRG1, NDUFS2, NEURL1, NFIA, NFS1, NLRX1, NPR2, NPTXR, NR3C1, NR4A1, NRN1, NTAN1, NTNG2, NUDT11, OPN4, ORC4, PAICS, PAPOLA, PCBP1, PCDH18,
PCK2, PDE9A, PDK1, PHAX, PHYHIPL, PIP4K2B, PITX1-AS1, POLR3A, POU2F1, PPA1, PPIEL, PRDX6, PRKN, PSMB2, PSMC3, PSMD11, PTPRA, PUM1, PYM1, RAB11FIP1, RAB31, RAX, RBM45, RCSD1, REEP1,
REG1B, REPS1, REXO2, RFC1, RIPK2, RND1, RPIA, RPL11, RPL19, RPL39, RPL41, RPS12, RPS16, RPS24, SCO2, SDHA, SEPTIN2, SEZ6L2, SLC17A2, SLC17A9, SLC22A23, SLC35D2, SLC66A3, SMAD5, SMAP1,
SMIM19, SMUG1, SNX18, SNX4, SNX5, SP2, SPAG7, SPP2, SRP19, SRR, SRSF3, SSBP4, SSPN, SSR1, ST13, STAR, STAT3, STRIP2, SUGT1, SUPT4H1, SWT1, SYNCRIP, TACO1, TAF1D, TAPT1,
TBC1D9B, TBL1X, TDP2, TGFB3, TGS1, THSD4, TLR4, TM2D3, TM9SF1, TMEM147, TMEM222, TMEM245, TMEM53, TMOD4, TMT1A, TMX4, TNFRSF4, TOMM40, TPRKB, TRIM32, TRIM36, TRIM44, TSKU, TTC19, TUBGCP5,
TUBGCP6, UBAP1L, UBE2D2, UBE2I, UBE2J1, UBR2, UCP2, UHRF2, UQCRB, UTP11, UXT, VAC14, VMA12, VPS26C, VPS41, VPS8, XYLT1, YIPF3, ZBTB1, ZFYVE9, ZNF136, ZNF416, ZNF586, ZNF622, ZSCAN5A

Down-regulated or lower (300):
ABCA10 ABCB6 ABHD14B ABHD17B ACAA1 ACKR1 ADAM20 AEBP2 AGRP AIDA AK5 ALAS2 ALG5 AMPD2 ANO6 APMAP APOB APOC4 ARL4C ATP10B AURKB B3GNT1 B3GNT7 BCAS2 BCL7A
BCORL1 BFAR BMX BOK BRD8 BUD13 C18ORF21 C2CD3 C3AR1 CACNA1B CACNB1 CACNB2 CAPZB CASP9 CAV2 CCDC87 CCL17 CCN5 CD53 CDCA4 CDK14 CDV3 CELF3 CENPK CEP55
CETN3 CFAP43 CGN CHD9 CHEK1 CLCN4 CLDN17 CLRN1 CMKLR1 CNOT6 CNTF COMMD5 CPLX1 CRABP1 CRBN CREB3L2 CSTF2T CTBS CXCL9 DCUN1D1 DDHD1 DGLUCY DISP1 DNAJC5 DNAJC5B
DOK3 DVL1 E4F1 ECHDC1 EEF2 EFR3B EGLN3 EIF4E2 ELAPOR1 ELAVL3 ENO1 ENPP6 EPCAM EPHX2 ERCC4 ERO1A ERVMER34-1 ETS2 EVI5 FBXL18 FBXL6 FGF5 FMO5 FRAT1 FSTL4
GFRA1 GGCX GLP1R GM2A GMEB2 GPR19 GRAMD2A GSE1 GSTT2 GTF3A HADH HEBP1 HELZ HLA-A HNRNPAB HPGD HSPB1 HTR3A IFNW1 IFT46 IGHMBP2 IL7 INPP5E IPO11 ITGA11
KCNA1 KCNH3 KCTD5 KDM4B KIR2DL1 KLRC3 KRAS KRTAP4-12 LATS1 LIG1 LIX1 LOC81691 LPP LRRC59 LRRC8D LTB LUC7L3 LY6G5B MAFG MAP3K9 MAST1 MBD2 MESD METAP1 MINDY1
MITF MLLT11 MLYCD MMP20 MOBP MRPL18 MRPL3 MRPS17 MSL2 MSX2 MTRF1 MVB12B MYO16 NDEL1 NDST1 NDUFB2 NDUFV1 NEDD8 NEK11 NFKB2 NFU1 NINJ2 NLRP3 NOP58 NRXN3
NTN3 NUDCD3 NUP153 ODR4 OPHN1 OSBPL3 OSER1 OTULIN PADI2 PAG1 PARD3 PARK7 PARVA PCDHGC5 PDSS2 PDX1 PEX10 PFN2 PHF10 PIP PLSCR3 POFUT2 POLR1A PPP1R18 PPP2R2D
PPP2R5C PRELID3B PREP PRKX PRR34 PRR7 PTPN13 PUF60 PYURF QPCTL RAB18 RALBP1 RANBP10 RNF41 RPAP1 RPL13P5 RPL38 RPS11 RPS27 RPS6KA2 SAXO6 SDC1 SEMA4D SFTPB SH3BGR
SIAH1 SIAH2 SLC14A2 SLC15A4 SLC20A1 SLC25A12 SLC25A4 SLC9A1 SMAD2 SMG5 SMPDL3A SNORC SNRPD3 SNU13 SOD2 SPRYD7 SSBP2 ST6GALNAC6 STMN4 SUOX TACR3 TANK TBC1D22A TCEAL1 TDRKH
TERF1 TGM3 TGOLN2 TM7SF3 TMA7 TMED5 TMEM186 TMEM237 TMEM70 TNFRSF10C TNFRSF18 TNFRSF9 TOR3A TPI1 TPT1 TRIM11 TRIM26 TRIM4 TSKS TTC17 TUFT1 UBA5 UBE2D1 UGT2A3 UPB1
UQCRC2 USP42 USPL1 VAMP4 VIM VPS13C VPS13D VPS4B VSIG10L WDR12 WDR25 WDR73 XDH XRCC5 ZCCHC9 ZMPSTE24 ZNF211 ZNF257 ZNF552 ZNF555 ZNF692 ZNF862 ZNRF1 ZW10 ZXDC
